Organism: Mus musculus
Source: Enrichr library HDSigDB Mouse 2021
Set type: gene signatures collected for Huntington's disease research
Resource: https://www.hdinhd.org/

Genes (262):
A2m, Ace, Acot1, Acot13, Acp2, Acp5, Acsm5, Actl6a, Agfg2, Ahrr, Aifm2, Akip1, Aldh1b1, Aldh1l2, Aldh7a1, Als2cl, Amacr, Angptl6, Ankrd29, Ap1s1, Apoc1, Apoc2l, Apoe, Arl2, Armc9,
Atg4c, AW551984, B3gnt8, B4gat1, Bbs12, Bbs5, Bhlhe41, Bola3, Bpnt1, C1qa, C1qb, C1qc, C3, C9, Cad, Cadm1, Cbr1, Ccdc167, Ccdc34, Ccl22, Ccnd1, Cd274, Cd276, Cd84, Cdpf1,
Celsr1, Cetn3, Chchd6, Cmklr1, Cnih3, Col23a1, Col6a1, Col8a2, Colec12, Cpm, Crybb1, Cryz, Ctsb, Ctsd, Ctsk, Cyb5a, Cygb, Cyp19a1, Cyp27b1, Cytl1, Dars2, Dhcr24, Dipk1a, Disp1, Dnph1,
Dock3, Dyrk4, Ecm1, Efr3b, Eme1, Emilin1, Epb41l1, Erg28, Fabp3, Fabp5, Fads2, Fam131b, Fam13a, Fam50b, Fbp1, Fcmr, Fmo4, Fpr-rs7, Fpr3, Frmd4a, Fuca1, Galm, Galnt12, Gatm, Gimap7,
Gimap8, Gins1, Gm2a, Golga7b, Got1, Gpnmb, Hacd3, Haghl, Hcn3, Hemk2, Hmgcl, Hsd17b4, Hsd3b7, Htra1, Idh1, Igf1, Itga3, Itgae, Itgb5, Jpt2, Kcnj5, Kcp, Klhdc8b, Lactb2, Ldah,
Lima1, Lipa, Lman2l, Lpl, Lrp4, Lrp5, Lxn, M1ap, Manea, Maoa, Map7, Mipep, Mitf, Mlxipl, Mmp14, Mmp2, Mmp9, Mrc1, Mreg, Mrm1, Mrpl17, Mrpl35, Ms4a4a, Msh2, Msmo1,
Mtus1, Nceh1, Ndufa8, Ndufaf1, Ninl, Nmnat1, Nr1h3, Nrp1, Nrp2, Nt5dc2, Nudt12, Nudt6, Olfml2b, Osgepl1, Otoa, P3h4, P4ha2, Palld, Paqr8, Pck2, Pdcd1lg2, Pde4dip, Pdk4, Pdp2, Pdpn,
Pex11a, Phlda3, Pla2g7, Plekha7, Pltp, Plxna1, Pnpla3, Ppfibp1, Prdx1, Prss36, Prxl2a, Psd3, Psmb5, Ptgfrn, Ptgr1, Ptpro, Pxdc1, Rab13, Rab23, Rab42, Rad51ap1, Rap1gap, Rasal2, Rasgrf1, Rgl1,
Rnase1, Rnasel, Rpp25, Rps6ka2, Sardh, Sdhaf4, Selenop, Septin10, Serpinh1, Sh3pxd2b, Sir2l1, Slamf8, Slc1a3, Slc25a20, Slc29a3, Slc2a5, Slc37a4, Slc38a6, Slc46a1, Slc47a1, Slc5a3, Slc7a8, Slco2b1, Smco4, Snx24,
Sowahd, Spp1, Spred1, St14, Stard13, Stmn1, Stxbp1, Tbc1d16, Tcaf1, Tceal9, Tdrkh, Tie1, Tifab, Tmem117, Tmem132a, Tmem176b, Tmem53, Tmigd3, Tnfaip8l2, Trem2, Trim32, Trim47, Tspan15, Ttc23, Tusc1,
Txnrd3, Unc13b, Vat1, Vegfb, Vsig4, Wfs1, Wwtr1, Zbtb12, Zfhx2, Zkscan3, Zscan20, Zwint

Gene list: Genes Up-Regulated In Macrophages Vs Monocytes PMID28671693
Study: PMID:28671693
